Gene list: formaldehyde 712 rat GSE7002 sample 3544
Species: Rattus norvegicus
Database: Enrichr library Drug Perturbations from GEO
Study: GSE7002
Set type: genes differentially expressed after treatment with a drug or compound
Resource: http://www.ncbi.nlm.nih.gov/geo/

Up-regulated or higher (277):
A2ml1, Aass, Abca8a, Ace, Acyp2, Adgrg6, Adh7, Adm, Adra1b, Adra2a, Adrb2, Akr1b15, Akr7a3, Alas1, Aldh1a7, Aldh3a1, Anp32a, Apod, Areg, Arf6, Arhgap5, Arsk, Nat8f3, Nat8l, Atp2a3, Atp6v1b1,
Atp6v1g3, Atrx, Avp, Azgp1, B3galt4, Bace2, Bcl6, Bhlha15, Blvrb, Bpifb1, Brf2, C9, Capn9, Cbr3, Cd7, Cdt1, Ces1e, Chek1, Chmp1a, Cish, Clca1, Clcn7, Cldn11, Cldn2, Cldn5,
Cldn8, Cnfn, Col14a1, Coro6, Cryab, Csap1, Csn3, Ctf1, Cyp26a1, Cyp2e1, Cys1, Cyth1, Dbp, Dclre1b, Ddit4, DDIT4L2, Defa5, Dmbt1, Dnase1, Dpys, Dusp10, Egf, Ehf, Eif1a, Eif3c,
Elf5, Emp1, Ephb6, Epx, Ereg, F2, Fam107b, Fam3b, Fam43a, Far1, Fbp1, Fcgbp, Fgfr3, Fmo2, Fosl1, Foxe1, Foxq1, Gask1b, Gclc, Gclm, Gjb3, Glod5, Gnai1, Gpr37, Gprc5a,
Gsg1, Gsr, Gsta1, Gsta3, Gstm7, Gys2, Hbegf, Hmox1, Hpse, Hsd11b2, Hspb8, Id3, Igh-6, Ighg1, Ighmbp2, Irx1, Kap, Kcne1, Kcng3, Kcnj1, Klk1, Klk10, Krt12, Krt17, Lama1,
Lcmt2, Lcn5, Lgalsl, Lgi1, LOC100361349, LOC100361455, LOC100363662, Zfp51, LOC103691735, LOC259245, Mup4l1, Serpina3l, C13h1orf116, Depp1, Rup2l1, Lcnl, Cox7a1, LOC687839, Lpal2, Prp2l2, Lrrc8e, Ly6g6c, Lypd6b, Maff, Mal,
Mal2, Mcpt8, Mcpt8l2, Mcpt9, Met, Mgat2, Mia, Mios, Mmd2, Mpz, Ms4a1, Ms4a8, Mthfd1l, Mtus1, Muc5ac, Mup5, Myc, Myo1c, Nampt, Nat10, Nat8b, Ncam2, Npw, Nr1d2, Ca1,
Nrg4, Obp2b, Obp3, Ogn, Or7a38c, Osgin1, P2ry10, Padi1, Pak2, Pamr1, Pbsn, Pcdh1, Pdx1, Penk, Per1, Pgr, Phldb3, Pim3, Pip, Pla2g10, Plcxd2, Plscr2, Pof1b, Ppp1r1b, Prg2,
Prkacb, Prr15, Np4, Psca, Pthlh, Pus3, Qsox1, Rab26, Ramp1, Rap2b, Rapgef5, Rasd2, Ratnp-3b, Rbp1, Rdh12, Glal, RGD1564318, Znf846, Rnf39, S100a7a, S100b, Sbspon, Scn1b, Scn7a, Sema3d,
Serpinb2, Sfrp2, Sh3rf1, Slc15a1, Slc20a1, Slc30a1, Slc30a7, Slc31a2, Slc39a8, Slc40a1, Slc7a11, Slurp1, Smc2, Smpdl3b, Snx10, Snx13, Sostdc1, Spink5, Spns2, Srxn1, Stfa3, Sufu, Sult1b1, Sult2b1, Sval2,
Sytl4, Tagln, Tchh, Tcp11l1, Tef, Tgm1, Tgm5, Tmem119, Tmem252, Tmprss11d, Tnfrsf12a, Tnfrsf19, Trim16, Trim54, Tsc22d3, Tsku, Tspan4, Ugt1a7c, Ung, Upk3bl1, Vegfa, Vom1r101, Wee1, Wfdc5, Zfp62,
Zkscan1

Down-regulated or lower (323):
A2m, Ackr4, Acta1, Actn3, Acvr2b, Ada, Adam2, GPR115, Akr1c3, Alas2, Ambn, Ap1s2, Aplp1, Apobec1, Arg1, Arhgap24, Arl15, Armcx4, Arrdc4, Ass1, Atp2a1, B4galt6, Bcdin3d, Bcl2a1, Birc3,
Bmp4, Bnc2, Bpifb4, Bpifb6, Bst1, Bst2, Bub1b, C4a, Cables1, Cabs1, Calb1, Calml5, Ca6, Ccdc17, Ccdc184, Cck, Ccl2, Ccl3, Ccr1, Ccrl2, Ccser2, Cd52, Cd68, Cdca8, Cdh2,
Cdyl2, Celf5, Celsr3, Cemip, Cfap100, Chrna9, Ckm, Cldn1, Clec4a3, Clec7a, Clic2, Clu, Col27a1, Col3a1, Col9a1, Cox6b2, Coxfa4l2, Cpeb1, Cpxm2, Crabp1, Crmp1, Csf3r, Ctnna2, Ctnnd2, Ctrc,
Ctxn1, Cwh43, Cxcl1, Cxcl2, Cxcl6, Cxcr2, Dlg2, Dnah7, Dock4, Dpysl5, Duox2, Ebi3, Elavl4, Elovl2, Eml2, Eno3, Epb41l3, Epha5, Fam167a, Fbxo16, Fcer1g, Fn1, Frrs1, Fstl4, G0s2,
Gal, Gap43, Gbp4, Ggt1, Gjc1, Glipr1, Gng3, Gng8, Gngt2, Gp2, Gpnmb, Gpr85, Gstm5l, H19, Hist3h2ba, Hira, Hpgds, Hs3st5, Hs3st6, Hs6st1, Hsd17b7, Id4, Ifit3, Igsf6, Il1a,
Il1b, Il1r2, Il1rn, Ildr2, Isg15, Itgb6, Kcnmb4, Kcnn4, Klhl13, Klhl5, Klhl8, Kprp, Krt1, Krt13, Krt24, Krtdap, Lce1d, Lce1f, Lhx2, Lilrb4, Lmbr1l, LOC100360398, LOC100360933, LOC100361900, LOC100910573,
LOC100912074, LOC100912205, Cep128, LOC679475, LOC683463, LOC685020, LOC687609, LOC687856, Zfp106, LOC688455, Hbb-bt, LOC691600, Stard9, Loricrin, Lrrc15, Lrrc8b, Lum, Ly6al, Ly6c, Lypd8, Lzts1, Mab21l3, Mafb, Maob, Mapk8,
Mb, Mboat2, Mepe, Mfap5, Mical1, Mmel1, Mmp13, Mrc1, Mt4, Mturn, Muc2, Myl1, Myl11, Myoz1, Nacad, Napsa, Ncam1, Ncf4, Neurod1, Ngef, Nhlh1, Nlk, Npas2, Npl, Ca2,
Nrxn1, Nts, Or8g23, Papss2, Parpbp, Pcdh17, Pcdha13, Pcdha2, Pcnx2, Pcsk1n, Pde4b, Pde4dip, Pgam2, Phactr1, Plek, Plet1, Plin2, Plod2, Plppr3, Postn, Pou2af3, Prnp, Prph, Prss30, Prss35,
Prune2, Psd3, Pstpip1, Pvalb, Pxdc1, Rab11fip4, Rabgap1l, Rasgrp3, Raver2, Rcan1, Reep1, Reg3a, Reg3b, Reg3g, Cplane1, Tmem45a2, Gsta3l1, Nbea, RGD1562704, Lce3fl1, RGD1565629, Prr36, Rgs2, Ribc1, Ripk3,
Rnase1, Rnf144a, Rnf182, Rsu1, Rtn1, Ryr3, S100a8, S100a9, S100g, Samhd1, Samsn1, Sass6, Sbsn, Scara3, Scgb3a1, Scn3a, Scrn1, Serpinb12, Serpinb3a, Sh2b2, Siglecf, Slc13a5, Slc24a2, Slc24a4, Slc25a35,
Slc26a1, Slc2a8, Slc34a2, Slc41a2, Slc7a5, Slfn3, Slpi, Snap25, Snrpn, Sox11, Sprr1b, St8sia1, Stmn1, Stmn2, Stmn4, Sv2a, Svep1, Swi5, Syt4, Tcap, Tek, Tex15, Tfrc, Tgfb1, Tgm3,
Thsd7b, Tlr2, Tmeff1, Tmem117, Tnfrsf14, Tnn, Tnnc2, Tnni2, Tnnt3, Trib3, Trio, Ttc23, Tubb2b, Tyrobp, Ubd, Upp1, Xpnpep3, Xpr1, Zbp1, Zbtb5, Zc2hc1a, Zfp521, Znfx1
